Capivasertib_NCI-H1792
Homo sapiens, Harmonizome dataset Tahoe Therapeutics Tahoe 100M Perturbation Atlas

Capivasertib perturbation in NCI-H1792 cell line (Tahoe Therapeutics)

Set type: drug perturbation
Association: gene-drug perturbation associations by differential expression of gene following drug perturbation
Measurement: gene expression by RNA-seq

Increased expression (100):
SDK1, NAV2, CDH13, ITPR1, FAM20C, HIVEP2, SIPA1L1, AGAP1, MTSS1, HMGA2, PDE4D, KCNMA1, MAGI2, GPRC5A, GLCCI1, MAML3, IFI44L, ANGPTL4, EFNA5, MAP4K4, ABTB2, CAMK1D, NHS, DOCK5, SEPTIN9,
PRELID2, DTNA, GALNT18, GBE1, INTS6, RPL37A, PITPNC1, RABGEF1, ZNF638, NPAS2, HIVEP3, PYGL, NFAT5, COL7A1, NHSL1, RPS12, APBB2, FAM219A, ASCC3, ATXN1, TAS2R14, PMEPA1, SMAD3, PLOD2, EGFR,
SLC6A6, MACF1, ARHGAP22, SIK3, ANXA10, ZNRF1, ZFYVE28, ARHGAP5, PTK2, SLC5A3, ADAMTS14, LHFPL2, RPL37, SEMA3C, DAB2, TGM2, ITGA2, NAV1, ANTXR2, SEMA4B, CDK14, SLC4A7, GRB10, PTPN12, RCOR1,
VEGFC, SLC44A5, NLK, TPT1, CACNA2D3, APLP2, NRG1, AUTS2, GNB1, PRKCA, CMIP, STK38L, CTBP2, NOTCH2, LOXL2, NUMB, PTPRB, WWTR1, SPSB1, AVIL, ATF7, SLC41A2, IGF1R, TANC2, JARID2

Decreased expression (100):
NAMPT, CD44, HSP90B1, HSPA5, RBM39, TMSB10, CXCL8, VIM, LOX, FNDC3B, CD55, HIF1A, IER3, OSMR, NCOA7, PTGS2, LMAN1, HSP90AB1, ZMYND8, EGR1, GOLGA4, PTMA, FN1, KDM3A, ELL2,
FTL, ITGB1, TNNC1, SLC38A1, SYAP1, CSGALNACT1, SBF2, COXFA4L3, FTH1, RPLP1, PABPC1, LRRFIP1, PJA2, IGFBP3, YME1L1, TBC1D5, MORF4L2, SPAG9, YBX3, LOC102724023, DST, CTNND1, AKAP9, COL12A1, MAP1B,
CANX, RAB27B, ZBTB20, NTN4, TXNRD1, KDM2A, HSPD1, TBC1D15, PDIA3, IMMP2L, ANKRD28, HEG1, CYP1B1, OGA, TMSB4X, TAF1D, RIOK3, AKAP12, WDR45B, ABL2, DAAM1, MARCKS, IQGAP1, KIF5B, ABCA1,
TMEM123, KYNU, ZFP91, EIF4G2, MON2, NF1, NIPBL, CDK17, CALR, OXSR1, FOXP1, LTN1, PPP2R2A, ARL6IP1, AOPEP, IGF2R, ERRFI1, MAP3K2, AFF4, P4HA1, PNPT1, KPNB1, SERPINE1, TPR, TAX1BP1
